Organism: Homo sapiens
Source: Enrichr library Gene Perturbations from GEO
Set type: genes differentially expressed after knockdown, knockout, mutation or overexpression of the named gene
Resource: http://www.ncbi.nlm.nih.gov/geo/

Up-regulated or higher (310):
ACTB, DCN, VAT1, EEF2, IGFBP3, ADAMTS1, HSP90AB1, EMCN, DEK, HMGB1, SLC5A3, CD81, DARS1, SLCO2A1, RPS23, RNF115, MFAP4, UQCRB, NEK7, RBBP7, CRYAB, SERINC3, GNG5, EIF3E, PKIG,
TMEM47, SDCBP, RIN2, RPL6, CNBP, EEF1A1, HLA-DRA, PJA2, FLNA, ENO2, RPL13A, GSN, CTNNAL1, RPL15, ENPP2, EIF4B, TKT, APLP2, RHOB, H3-3B, RTN4, RPL8, ZMYND11, ITGA8, PTOV1,
PSAP, RPS13, TPT1, RPS19, COX7B, PSMD10, ANXA2, GEM, COX6A1, PLPP3, MIF, SPOCK1, FGL2, ATP5PB, MDH1, CREG1, CHMP3, PHB2, IQGAP1, IER2, LGALS3, RPS15A, TXNIP, RPS8, CHCHD2,
FTL, TUBB6, RHOC, ATP5F1C, PPIA, EFEMP1, PRDX1, EPHX1, LGALS1, VIM, NDRG4, C1S, GBP2, LIMA1, ATP1B1, SH3BGRL, GPNMB, CAPN6, PLOD2, ABCG2, RPS5, BTG3, PABPC1, POLR2J, SRP14,
CNN3, COX7A2L, RBMX, PFN2, TPM4, UBC, KLF2, FTH1, FHL1, NBPF14, SDC2, RPS17, TSPO, ATP6V1B2, PPP1R3C, FOS, RLIM, GALNT7, MXI1, RPS7, VDAC2, RPL41, NES, P4HA1, MAOB,
SINHCAF, GOLGA8H, MSN, CLU, ABHD17A, H1-10, ISOC1, HSP90AA1, RPL9, NDUFA1, RPS27L, COL6A2, LDHA, PKM, GNAS, PLD3, PRPF8, EMP3, RPL17, TPI1, GAPDH, RGS2, FLNB, RHOA, ID4,
ATP5PD, RPL31, SH3BP5, PGK1, PTGES3, MGP, TGFBR2, ITM2B, UBL5, EDNRA, RPS3A, HDDC2, RPL24, UBE2E1, SNCAIP, IGFBP4, XRCC5, ABL1, TMBIM6, CORO1C, CAPRIN1, HSPA8, H1-0, PGAM1, PSMA6,
PAM, SOD3, CBX6, RPL26, RPL13AP6, ALDH1A2, CCNG1, BST2, DDR2, ATP1B3, S100A6, CAV1, CSRP2, CDKN1A, HBA1, PLN, CLTC, SAP18, RPS2, PSMA3, ATP6V0D1, GBE1, RPS12, PSMD8, HGS,
PALLD, UQCRH, ALDOA, ATP6V1G1, EIF4A1, NFKBIA, TUBA4A, SNX3, HBB, RPL3, BTG1, GABARAP, SRSF3, RPL35A, CTSB, GSTP1, COX6C, COXFA4, COL14A1, BSG, LOC728392, KDM3A, JUND, PRKAR1A, OSR2,
PALM2AKAP2, BIN1, SOD1, CSDE1, ADAMTS5, PABPC4, RPL36A, VGLL4, POLR1D, TNFRSF21, RPL30, EIF4A2, HSPD1, FTH1P5, DYNLT1, MMADHC, HNRNPK, RPLP0P6, ENO1, PTPRO, ZFPM2, DIXDC1, RAB23, PCDHGA9, ARID5B,
HINT1, RPL4, MLF2, ZFAND5, LDHB, GHITM, RAN, RPS14, BAMBI, NUPR1, RPL32, NFE2L1, JAK1, TUG1, TMOD1, LDB2, CLIC1, ATF3, CEBPB, AQP1, CALM2, ZFP36, SRSF5, CD63, GPX4,
OGN, MFGE8, SERPINF1, PLS3, SLC38A2, TXNRD1, SQSTM1, ATP5MC3, GPR20, RPS6, NACA, TGFBR3, RPL23A, NCOA4, GNG12, ADH5, RSL24D1, SLC25A3, COX7C, HSPB7, MGST3, CNOT7, YBX1, BNIP3L, AKR1B10,
PLAT, RPL11, GAS1, PABPC3, ANXA5, PFDN5, GLIPR1, NDRG1, NPM1, PRMT1

Down-regulated or lower (290):
A2M ACTC1 ACTG2 ACTN4 ADGRE5 AEBP1 AHNAK2 AKR7A2 AMIGO2 ANO1 AOC3 AOPEP ARHGAP1 ARHGEF3 ATP5F1E ATP5ME BASP1 BEX3 BGN BTN3A2 C3 C4A C7 CALR CCDC92
CCN2 CD99 CDC42EP3 CDH11 CDK5RAP3 CFL1 CHRDL1 CIRBP CKAP4 CNN1 COL15A1 COL16A1 COL18A1 COL1A2 COL4A1 COL4A2 COL5A1 COL6A3 CRABP2 CRELD2 CRISPLD2 CSRP1 CTBP1 CTPS1 CUTA
CX3CR1 CXCL12 CYAT1 CYFIP1 DAPP1 DDAH1 DENND2B DPP6 DPYSL3 EEF1D EEF1G EFEMP2 EIF3CL EIF3F EIF3L F13A1 FABP5 FARP1 FAT1 FAU FHL2 FILIP1L FKBP9 FLNC FLRT2
FMOD FN1 FNBP1 FOXO1 FXYD6 GAS6 GDI1 GJA1 GLB1L2 GRIA2 H2AZ1 H3P6 HADH HCFC1R1 HLA-A HLA-B HLA-C HLA-DPA1 HLA-DPB1 HLA-DRB1 HLA-F HMGN1 HMGN2 HNRNPA1 HNRNPA1P10
HOPX HSPA1A HSPA2 HSPB8 HSPG2 HTR2B HTRA1 IFITM1 IFITM2 IFITM3 IGF1 IGF2 IGFBP7 IGHG1 IGK IGL IGLC7 IGLL3P IGLV1-44 ILK INPP5F IRF9 ISG15 ISLR ITGA5
ITPKB JAM3 KANK1 KCNE4 KCNMA1 KCNMB1 LBR LIMS2 LMO3 LMOD1 LPP LRPAP1 LTBP2 LUM MACF1 MAGED1 MAN2B1 MAST4 MCAM MEIS1 MEST MFAP5 MGRN1 MICAL2 MIR21
MLPH MMP9 MORF4L1 MORF4L2 MPRIP MT1E MX1 MXRA5 MYH11 MYH9 MYL6 MYL9 MYLK MZT2A NACA4P NAV2 NBL1 NCAM1 NDUFB8 NDUFC2 NDUFS5 NDUFS6 NDUFV1 NID1 NID2
NISCH NME1-NME2 NNMT NOP53 NPIPB5 NREP NXN OLFML2A OLFML2B P3H2 PAGE4 PARK7 PARVA PCOLCE PCP4 PDGFC PDLIM1 PECAM1 PFN1 PLP1 PLPP1 PLSCR3 PLXDC1 PMP22 POSTN
PPIB PPP1R12B PRDX6 PRELP PRSS23 PSMD2 PTTG1IP PXDN QARS RABAC1 RAC1 RAMP1 RARRES2 REV3L RFTN1 RGCC RPL12 RPL13 RPL27 RPL36 RPL7A RPLP1 RPLP2 RPS14P3 RPS15
RPS16 RPS18 RPS21 RPS26 RPS3 S100A4 SEC61B SERPING1 SETD1B SFRP1 SFRP4 SIDT2 SLC24A3 SLC25A5 SLC25A6 SNRNP70 SOCS2 SORBS1 SPARC SPARCL1 SPON2 SPSB1 STON1 SULF1 SYNM
SYT1 TACR2 TAF10 TAGLN TBL1X TCEAL1 TCEAL2 TCEAL4 TES TGFB1I1 TGFBI THBS4 THY1 TMA7 TMEM123 TMEM158 TMEM258 TMSB10 TNS1 TPM1 TPM2 TRAF5 TSC22D1 TUBA1A TUBA1B
TUBA1C TUBB UBA1 UBA52 UBB UBR4 UQCR11 VAPA VCAN VWA1 VWF WDR82 WFDC1 WFS1 ZNF721

Gene set: FH KD human GSE2725 sample 1517
Study: GSE2725
